Organism: Homo sapiens
Source: Enrichr library LINCS L1000 Chem Pert
Set type: genes differentially expressed after treatment with a drug or compound
Resource: https://clue.io/

Up-regulated or higher (57):
CEP76, FKBP1A, ADH5, SPICE1, JPT2, ECHDC1, SIGLEC8, BLOC1S1, PAX4, LRBA, EHD3, ADM, ARHGAP28, CALM1, BMP1, ASPN, DUOX2, FRMPD4, FERMT2, TADA3, LARP1, ACTL8, KCND3, HESX1, CDV3,
HUS1, NR3C2, GGA1, LAMB4, KRTAP9-9, SYNRG, AAGAB, ASGR2, CREM, USP14, GRTP1, PRPF18, CPA2, ERBB3, CRYBG2, DCTD, ERAP1, PMS2P3, NOSIP, AHR, MTF2, BRCA2, CGGBP1, PKLR, OGT,
TRIB3, PTMA, ARHGDIA, FOXM1, ABCC3, AGL, AASS

Down-regulated or lower (46):
ABCG1, AKAP1, ANKRD36BP2, ANO10, ANPEP, ARHGAP33, ARHGAP35, ASS1, ATXN1, AURKA, B3GAT3, BBS9, BEX4, BPESC1, CACNA1I, CDK16, CEP97, CNOT4, CXCR1, DAP, DHRS2, DRAM1, DSCR4, DYNLL1, EN1,
FAM163A, GNAT1, HAVCR1, HCG4B, ITGA5, ITGA6, KDM4B, KIAA0509, LOX, MELK, MTCL1, NABP2, NCR1, NFE2L2, NPR2, OGDH, PRB1, PTGDS, SERPINA6, TMEM109, XPNPEP3

Set: CPC006 HT29 24H-calcitriol-1.0
